# CPC018 HT29 6H-BRD-K91781484-10.0

Organism: Homo sapiens
Source: Enrichr library LINCS L1000 Chem Pert
Set type: genes differentially expressed after treatment with a drug or compound
Resource: https://clue.io/

Up-regulated or higher (36):
ABCA1, COPZ2, EP300, KCND3, AMZ2, CACNA1F, CEP97, METTL4, RPAP1, HLF, ICAM3, GJB5, ALDOB, CCR3, CDHR1, SMC1A, ANKRD12, ERGIC3, KANSL1L, APBB2, ERLIN1, CLN3, PROS1, BNC2, POLD4,
PTK2B, SYNGR3, SH3BP5, BTN3A3, PKLR, AMT, CD81, NOC2L, MBNL2, CASKIN2, B3GALT1

Down-regulated or lower (16):
- AKR1C3 (aldo-keto reductase family 1 member C3)
- ANAPC5 (anaphase promoting complex subunit 5)
- AURKA (aurora kinase A)
- BAIAP3 (BAI1 associated protein 3)
- EAPP (E2F associated phosphoprotein)
- FERMT2 (FERM domain containing kindlin 2)
- H2BC8 (H2B clustered histone 8)
- HTR3A (5-hydroxytryptamine receptor 3A)
- IL1R1 (interleukin 1 receptor type 1)
- ITSN1 (intersectin 1)
- PPP1R7 (protein phosphatase 1 regulatory subunit 7)
- PTPN21 (protein tyrosine phosphatase non-receptor type 21)
- PTPRC (protein tyrosine phosphatase receptor type C)
- TM4SF1 (transmembrane 4 L six family member 1)
- TMCO1 (transmembrane and coiled-coil domains 1)
- ZNF821 (zinc finger protein 821)
